Organism: Homo sapiens
Source: ChEA3 benchmark signatures
Content: genes that go up after a single transcription factor is knocked out, knocked down or overexpressed (GEO study)

Genes (300):
AADAT, ADAM7, ADH5, ADRA2A, ALKBH2, ANLN, APBA3, APPL1, ARHGAP19, ARHGEF26, ARL13B, ARNT2, ASB13, ATP11C, ATP13A3, BAMBI, BAX, BCHE, BID, BIK, BRD1, BTG2, BUB1B, BZW2, CACNA2D2,
CAMK2N1, CBR3, CCDC78, CCL20, CCNB1, CD177, CDC20, CDCA3, CDCA5, CDK4, CENPV, CEP170, CEP55, CGN, CKS1B, CKS2, CLTRN, CMPK2, CNEP1R1, COL10A1, COL5A2, COX20, COX7B2, CPNE1, CPNE2,
CPOX, CRIPAK, CRLF3, CXCL8, CYB5R4, CYP11A1, CYP3A5, DAXX, DCPS, DDB2, DDX46, DFFB, DGAT1, DGAT2, DHX33, DKC1, DLGAP5, DNAAF5, DRAM1, DROSHA, DTL, DUSP5, DYRK2, EBPL, EFNB2,
EGFL7, ELF4, EMB, ENO2, F2RL1, FAM110B, FAM216A, FAM89A, FBL, FDXR, FKBP1B, FOXM1, FOXQ1, FRAT2, FRMD3, FSIP1, FZD3, GAL, GASK1B, GCN1, GEMIN4, GEMIN5, GGH, GINS1, GJB2,
GLYR1, GOLGA6L5P, GPD1L, GPER1, GTF2E1, HAGHL, HDAC10, HECTD3, HERC2P9, HHIPL2, HJURP, HMG20A, HMMR, HMOX1, HNRNPA1, HSPA4L, ICE1, ID1, ID2, ID2B, ID3, IER5, IFI27, IFITM1, IGF1,
IL32, IL6R, JAKMIP1, JUNB, KCNS3, KHNYN, KIF11, KIF20A, KIF4A, KLF10, KLF4, KRT20, KRT6A, KRT6B, LAMC1, LGALS3BP, LHPP, LMLN, LMNB1, LMNB2, LRRN1, LYAR, MAD2L1, MALL, MASTL,
MBD2, MCM2, MCM4, MELK, METRNL, MEX3B, MMP16, MRGBP, MT1F, MT1G, MT1H, MT1HL1, MT1X, MT2A, MTF1, MTMR6, MYC, NBL1, NCAPD2, NDC80, NMI, NRARP, NTN4, NUAK1, NUSAP1,
NXT1, OAT, OIP5, OR51E2, PABPC4, PAK1IP1, PBK, PCLAF, PEG3, PEG3-AS1, PIMREG, PLA2G2A, PLP2, PLPP2, PNLIP, POGLUT2, POLR1F, POMP, PPIL3, PPP6R3, PRAC1, PRC1, PRKX, PRKY, PRR7,
PRXL2B, PSMB9, PTTG1, PUS1, PUS7, PXDN, RAC1, RAP2C, RAVER1, RBBP8, RELB, RFX6, RGS2, RILPL2, RNF44, ROBO1, RPIA, RRM2, RSAD1, RUMY4, S100P, SACK1D, SAMD13, SAPCD2, SAR1B,
SEC23A, SECTM1, SERHL2, SERPINA3, SERPIND1, SERPINE2, SETBP1, SF3A2, SFN, SLC16A6, SLC17A5, SLC31A1, SLC41A3, SLC4A11, SMAGP, SMAP2, SMARCA5, SNAI2, SNHG1, SNHG12, SNHG14, SNHG4, SNHG5, SOAT1, SOX8,
SOX9, SPAG5, STXBP5L, SYNGR3, SYPL1, TAF1D, TAF5, TAGLN2, TBXAS1, TCF19, TENT4A, TFF1, THG1L, THOC6, TIMP2, TK1, TLCD3A, TM7SF3, TMEM123, TNFAIP1, TOP2A, TP53, TPX2, TRIM47, TRIP13,
TTC19, TTC31, TTTY15, TTYH3, TUBA1A, TUBB6, TXNIP, TYMP, TYMS, UBD, UBE2C, UHRF1, USP36, VPS26C, VRK1, VTA1, WDR82, WFDC21P, YRDC, ZMAT3, ZNF177, ZNF195, ZNF211, ZNF367, ZNF559

Experiment: SRF KD HUMAN GSE22606 CREEDSID GENE 2327 UP
